# Anagrelide

Organism: Homo sapiens
Source: Enrichr library Proteomics Drug Atlas 2023
Set type: proteins whose abundance changes after treatment with a compound
Resource: https://www.nature.com/articles/s41587-022-01539-0

Up-regulated or higher (146):
CEP128, UNKL, BRSK2, ASB1, KLHL25, ATP7B, ZNF761, FUCA1, DDN, RPGR, ALG6, FGF2, UPF3A, ODC1, PLEK, RAD52, MYNN, ZNF799, ZNF267, MARCHF7, LRRC8B, PSMB9, DFFB, LRIG3, TFDP1,
POLR3H, FBXO31, ZBTB24, MMACHC, DPF1, CDPF1, PFKFB1, DES, FAM222B, HAL, RFX3, NMU, ZNF675, ARID3A, FLYWCH1, TANGO2, CDX2, SLC25A40, PBX3, GCH1, SDR16C5, PLCD1, ZCCHC4, GRAMD2B, TEN1,
KLHL15, ZNF304, ZNF692, TMEM39B, ZSWIM1, HSPBAP1, AASDH, DNA2, ATP23, COMMD6, PICK1, TTC7A, KLHL8, PITPNM2, ZBTB6, CFAP410, LARP6, SLC39A6, KLHDC2, F2, SKP2, AKAP6, ZNF564, KRIT1, RUNDC1,
ATF3, ID1, PCSK9, TMEM208, FANCE, NEB, ADCY9, SLC6A17, SMAP1, ATXN7L3, NR1D2, VCF1, OTUB2, EME1, SLC9A1, COX10, RXRG, NIN, MCM9, ATP9B, TRIM11, ZNF714, UBE2J1, ZNF276, GALNT5,
MUS81, CNTRL, ZNF691, DENND5A, DPY19L4, ERC2, PARP3, HES1, KMT2B, PTPRU, HPS5, KSR2, MKS1, CHSY3, ZNF740, DONSON, RELT, MAP3K6, PRMT7, ARHGEF28, GRTP1, CTNND2, MEX3C, SH3RF2, PRKAA2,
TMEM39A, KRT222, HDAC5, TIGD5, TRPT1, EPHB3, USP31, FNIP1, ATPSCKMT, RETREG3, ACTR3B, DOCK11, FBXO45, ICOSLG, RHBDD2, MAGEF1, ELK1, GATAD1, RWDD2B, RBL2, AUNIP

Down-regulated or lower (145):
USP27X, ZNF33A, SET, TRMO, SLC26A2, FARP1, CYP4F22, SHC4, MYORG, LRP1, THSD4, STMN1, BLOC1S5, CCS, CRTC1, NENF, DENND3, CDKN1C, ATL1, KHK, DOCK3, LENG9, GATA6, CETN1, BMPR1B,
ATP5PF, SNCA, ZNF624, CRIM1, SLC2A3, TC2N, SPAG17, BHLHE40, SUPT7L, ZNF341, NUCB2, DAP, CCDC102A, SMIM12, SH3BGRL2, ALDH1A1, FUNDC2, KIF21B, WTAP, LSM10, PIGA, SRD5A3, LSM5, STXBP5, ANTKMT,
TIMM10, SLC30A5, TMSB10, AFF3, ZFYVE28, NCOA1, ZNF362, TJAP1, ABTB1, RAP1B, TP53, CSNK1G2, SGSH, RIN3, UBAP1, SLC49A4, MPV17L2, HNRNPK, MT1F, ACTR1B, PRKAB2, UBE2J2, TMEM9B, HELB, DHRSX,
HIF1A, SLC17A5, DOHH, RAB5IF, FAM234B, GPN2, MAP3K11, CAMK1, PSMB10, PRUNE2, CERK, TMEM14C, SLX4IP, MED30, VWA5A, S100A2, FBXL20, PSAP, RGP1, CNTNAP3, COL11A1, DHRS1, ANGPTL4, TMEM242, TM7SF3,
NRP1, NDFIP2, RNFT2, ZNF428, TMEM59, NUCB1, DDAH2, UQCRB, SGTA, IRF7, SHFL, TEP1, ADCY10, SERBP1, CD63, KLF3, MSRB2, POLR3K, CCNDBP1, SLC66A2, ZNF561, ESAM, ISL2, TMEM161A, AMD1,
NIPA1, MAPKBP1, GAS2L1, LDB1, NDRG1, YIPF1, TSPAN3, CD59, ZNF888, TANK, TPBG, MALSU1, SDHAF4, CAPN5, TSPAN4, DEPTOR, PSME1, SON, DHRS2, ERBB4
